# BRD-K60870698_-666_MCF7_24.0_h_10.0_um

Organism: Homo sapiens
Source: Harmonizome dataset LINCS L1000 CMAP Signatures of Differentially Expressed Genes for Small Molecules
Set type: small molecule perturbation
Association: gene-small molecule associations by differential expression of gene following small molecule perturbation
Measurement: gene expression by L1000 assay

Increased expression (104):
1060P11.3, ABCB6, ABHD4, ADM, ALDH1A3, ALDOA, ALDOC, AREG, ARHGEF2, ATF3, ATP1B1, BHLHE40, BNIP3, BNIP3L, BTG1, CBR3, CCN5, CDKN1A, CFD, CHIC2, CLIC5, COL11A1, COMP, CTH, CXCL8,
DDIT3, DDIT4, DNAJB1, DUSP1, DUSP5, EGFR, EGLN3, FN1, FOSL1, FXR1, GADD45A, GADD45B, GBE1, GLRX, GPRC5A, GRB10, HBEGF, HILPDA, HK2, HMOX1, HSPA1A, HSPA6, IFRD1, IGFBP3, JAG1,
JUN, KCTD5, KDM3A, KDM5B, KLF6, LCN2, LOX, LOXL2, LRP4, MAFG, MAP1B, MAP1LC3B, ME1, MIR22HG, MLLT11, MME, MT1X, MXI1, NDRG1, NPC1, NRN1, P4HA1, P4HA2, PGK1, PLAU,
PLIN2, PLOD2, POPDC3, RHOF, RIOK3, RIT1, S100P, SFRP4, SIK1, SLC16A3, SLC25A36, SLC2A3, SLC2A5, SLC6A8, SLC7A11, SPAG4, SPOCK1, SQSTM1, SRGN, STC1, TNFAIP3, TSC22D3, TUBB2B, TUFT1, TXNIP,
TXNRD1, UCHL1, USP14, VEGFA

Decreased expression (154):
ASPM, DBF4, KIF20A, XBP1, CDKN3, SUV39H1, HPGD, SPDEF, IFITM2, PAFAH1B3, CDKN2C, BCHE, MGLL, DSCC1, LY6E, TOP2A, MTHFD1, CKS2, HSPA2, LSM5, IGFBP4, SRSF1, HMGB2, POLE2, GINS2,
MRPS12, E2F8, AGR2, CDK2, TMT1A, CCNA2, CDC20, PTTG1, TCN1, GINS1, HMMR, SLC27A2, NDUFB6, MCAM, KIF4A, TIMELESS, UBE2S, AURKA, TUBB, ASRGL1, SLC39A8, NUP210, TSPAN13, TPX2, AKT1,
NETO2, TSPAN4, PCLAF, PPIC, MYOF, MREG, PRKCH, SERPINA1, KPNA2, DCK, MCM7, NHP2, TNFSF10, MELK, FKBP11, CENPA, DUT, SPON1, SPC25, CCL19, MDK, C6, CCNB2, CENPU, ELOVL6,
PLK1, ALDH1A1, MCM5, MANSC1, TBC1D9, NCAPG, PRC1, ESPL1, CCND1, TBL1X, CCNF, MCM2, PLK4, FBXO5, NR2F2, TMPO, MAD2L1, DNAAF2, NBN, BDH1, MLPH, RACGAP1, CDC25B, IL17RB, GALNT6,
MCM3, MUC5B, PCNA, SKP2, CDK1, HNRNPR, AMDHD2, CDCA3, SRSF7, TACC3, PRIM1, GGCT, MCM6, CA12, DLGAP5, CMC4, GATA3, CTSH, ICMT, TMEM106C, GTSE1, FBP1, LMNB1, DTL, ASF1B,
H2AZ1, PBK, CDC25A, RFC3, NHERF1, RBPMS, FEN1, FOXM1, CENPM, TYMS, MCUB, ESR1, F5, EZH2, BIRC5, POLR2L, PRSS23, TPBG, NPY1R, DPYD, CDCA8, C4BPA, RRS1, F12, TMEM14A,
RRM2, MRPL12, ZWINT, MYB
